# 24hr methapyrilene

Organism: Rattus norvegicus
Source: Enrichr library TG GATES 2020
Set type: genes differentially expressed in rat or human cells and tissues after a compound
Resource: https://toxico.nibiohn.go.jp/english/

Genes (688):
2610008E11Rikl, Abcb1a, Abcc2, Abcc3, Abcc6, Abcc8, Abhd3, Abitram, Ablim1, Ablim3, Acaca, Acat1, Acly, Acot2, Acot4, Acot9, Acss3, Actg1, Actn2, Actr6, Acyp1, Adamts12, Adh4, Adsl, Aen,
Afg2b, Agmo, Agtr1a, Aimp2, Ajuba, Akip1, Akr1b15, Akr7a3, Aldh1a1, Aldh1b1, Aldh1l2, Aldh6a1, Aldoa, Alkbh1, Alox15, Amn1, Ano7, Anp32b, Antxr2, Anxa2, Anxa7, Ap1s2, Apex1, Apip, Aplnr,
Apoa5, Appl1, Por, Arhgap18, Arhgap24, Arhgef26, Arhgef37, Arl6, Arl6ip4, Arpp19, Arsa, Asf1a, Asl, Asns, Atad2, Atad3a, Atg13, Atosa, Atp11a, Atp2a2, Atp2b2, Atp5if1, Atp6v1d, Atrn, B4galt5,
Bbox1, Bcap29, Bdh1, Bfar, Bkgd, Bmf, Bop1, Bpnt1, Brix1, Btg3, Bud23, C1qbp, C2cd2l, Ca2, Ca3, Cab39l, Cacybp, Cadps2, Cant1, Caprin2, Cavin3, Cbx5, Ccdc93, Ccnc, Ccng1,
Cct2, Cct3, Cct4, Cct5, Cct6a, Cct7, Cct8, Cd180, Cdca7, Cdt1, Ceacam1, Cfhr4, Chac1, Chd9, Chordc1, Cisd2, Clcn5, Cldn10, Cldn25, Clec14a, Clybl, Cmss1, Cmtm6, Cmya5, Cnnm3,
Cnpl, Coa5, Col18a1, Col4a5, Coq10a, Coq8a, COX20B, Cpq, Crebl2, Creg1, Crem, Cryl1, Csnk1d, Csrp2, Cstf2, Ctps1, Ctps2, Cttnbp2nl, Cxcl12, Cxhxorf38, Cyb561, Cyfip2, Cyp17a1, Cyp26a1, Cyp2d4,
Cyp2j3, Cyp2t1, Cyp39a1, Cyp4f4, Cyp4f6, Cyria, Cyrib, Cystm1, Dab1, Dapk1, Dazap1, Dbndd2, Dcakd, Ddc, Ddit3, Ddit4, Ddx18, Ddx39a, Dennd2d, Dffb, Dhrs7b, Dimt1, Dipk2a, Dixdc1, Dlgap1,
Dmac2l, Dnaaf9, Dnajb4, Dnajc18, Dnajc2, Dpp8, Dpyd, Dram1, Dtd1, Dtl, Duoxa1, Dut, Dynll2, DYNLT1A, Dyrk2, Eef1b2, Eef1d, Eef1e1, Efna1, Efna5, Ehd4, Eif2b3, Eif3g, Eif4ebp1, Elovl5,
Elp5, Enc1, Enpp1, Entpd5, Epcam, Epha4, Ephx1, Ero1b, Etfbkmt, Exosc1, Exph5, Faap20, Fabp2, Fads2, Fads3, Fam13b, Fam174c, Fasn, Fastkd2, Fbxl5, Fcnb, Fgf21, Fgfr3, Fggy, Flywch2,
Fmo1, Ftsj3, Fxyd1, Ganc, Gar1, Gart, Gas5, Gckr, Gclc, Gde1, Get1, Gins1, Glcci1, Gldc, Glrx3, Glyat, GM20498, Gmfb, Gnb1, Gne, Gnl3, Gpatch4, Gpld1, Gpnmb, Gpr68,
Gprc5c, Grb7, Gskip, Gsr, Gss, Gsta3, Gstm3, Gtpbp10, Gucy1b2, Gulo, H6pd, Hat1, Hdgf, Hebp2, Herpud1, Hexim1, Higd1a, Hmgcr, Hmgn3, Hnrnpa1, Hpf1, Hsd17b10, Hsp90ab1, Hspb1, Htatip2,
Htra1, Hyls1, Id2, Id3, Id4, Ier5, Ifgga2l1, Ifrd1, Ift25, Ift52, Ift74, Il1a, Il6r, Ilf3, Impdh2, Inhba, Inhbc, Inip, Inpp1, Ip6k2, Ipo11, Ipo4, Ipo5, Irak1bp1, Irs3,
Irx1, Itgb3bp, Josd2, Jpt1, Kank1, Kdm7a, Kif3a, Klf4, Kpna6, Krt18, Krt87, Kynu, Lect2, Lima1, LOC100909491, LOC100912002, LOC100912041, LOC100912093, LOC100913005, LOC102546432, LOC102546784, LOC102547700, LOC102550824, LOC102552369, LOC501038,
Lrp5, Lrrfip1, Lsm2, Luc7l1, Lum, Lurap1l, Ly96, Lyrm1, Lyrm2, Lysmd2, Mad2l1, Mak16, Man2b1, Mapk1, Mat2a, Mbnl3, Mcm4, Mcm5, Mcm6, Mcrip2, Mcts2, Mdm2, Med7, Mettl16, Mettl5,
Mgme1, Mgmt, Mgst2, Mical2, Mims2, Mkrn1, Mmd2, Mpg, Mphosph10, Mreg, Mrpl12, Mrpl35, Mrpl45, Mrpl47, Mrpl49, Mrpl51, Mrps18b, Mrps33, Mrto4, Mt2, Mtap, Mtpap, Mybbp1a, Mybl1, Myo5b,
Myo6, Nacc2, Nat8f5, Nbn, Ndc1, Ndufaf1, Ndufaf4, Nectin2, Nfil3, Nfyb, Nhej1, Nhlrc2, Nifk, Nim1k, Nip7, Nme1, Nme4, Nmi, Nnt, Noc2l, Nol8, Nolc1, Nop14, Nop56, Nop58,
Npas2, Nr1i3, Nr3c1, Nrbp2, Nrep, Nrg1, Nsa2, Nsun2, Nt5e, Nucleolin, Nudcd2, Nudt4, Nup155, Nup205, Nup43, Nup62, Oaf, Ociad2, Odc1, Odf2l, Ola1, Olr59, Onecut2, Oplah, Orc5,
P2ry1, Pabpc1l2a, Pabpc4, Pafah1b2, Pafah1b3, Pak1ip1, Palm2akap2, Paqr9, Parva, Pawr, Pcca, Pcdh18, Pcna, Pctp, Pdcl3, Pde4b, Pdk1, Pgam5, Pggt1b, Phgdh, Pik3c2g, Pip4p2, Pklr, Pla2g12a, Plek2,
Plgrkt, Plscr1, Pm20d2, Pmm1, Pms1, Pno1, Pold2, Polr1e, Polr1f, Polr3g, Popdc2, Poteml2, Ppan, Ppil1, Ppil3, Ppil4, Ppl, Ppp2r2d, Prelid2, Prim1, Prmt5, Prodh1, Proser2, Prps1, Prrc2c,
Prtg, Prxl2c, Psat1, Psma7, Psmb10, Psmd13, Psmd14, Psmg2, Pter, Ptgfrn, Ptgr1, Ptprd, Ptprs, Ptrh2, Pxmp4, Pygl, Qrsl1, R3hdm2, Rab30, Rad23b, Rangrf, Rapgef5, Rarb, Rasd1, Rbbp7,
Rbbp8, Rbm34, Rbm5, Rbp1, Rcn1, Rdx, Rexo2, Rfc3, Rfc4, Rgs16, Rin2, Riok2, Riok3, Ripk3, Rnase4, Rnf125, Rnf20, Rnps1, Rpf2, Rpl14, Rpp40, Rprm, Rps6kb1, Rrm1, Rrp12,
Rrp15, Rrs1, Rt1-ec2, S100a10, S1pr1, Scamp5, Scarb1, Scarb2, Scd, Sdad1, Sebox, Sectm1b, Selenoi, Serpina3m, Serpina4, Setd4, Setd7, Sez6, Sfxn5, Sgk1, Siral2, Skil, Slc13a4, Slc16a6, Slc17a2,
Slc17a3, Slc19a2, Slc20a1, Slc22a17, Slc22a8, Slc25a23, Slc25a25, Slc25a33, Slc2a5, Slc34a2, Slc39a10, Slc39a4, Slc3a2, Slc46a1, Slc48a1, Slc66a3, Slc6a13, Slc6a4, Slc6a6, Slc6a9, Slco1a1, Slco2b1, Slirp, Sltm, Smad7,
Smarcc1, Smc5, Smn1, Smpdl3b, SMS-PS, Snap29, Snapc5, Snrnp48, Snrpa, Snrpa1, Snrpd3, Snrpf, Snx10, Sox4, Spata13, Spink1, Spsb4, Sptan1, Srfbp1, Sri, Srsf5, Srxn1, Ssx2ip, Stac3, Stard13,
Steap3, Strn, Tardbp, Tbl3, Tcf21, Tcp1, Tcp11l2, TCPM1, Tefm, Tfrc, Thop1, Thrsp, Timeless, Timm10b, Timm22, Timm8a1, Tinf2, Tk1, Tle1, Tma16, Tmbim7, Tmem106a, Tmem120a, Tmem126a, Tmem176a,
Tmem41a, Tnfrsf12a, Tom1l2, Tomm5, Tpd52, Tpm3, Tram1, Trdmt1, Trib3, Trim2, Trim36, Trit1, Trub1, Tsc22d1, Tsr1, Tstd3, Ttc27, Ttc32, Tubb5, Tusc3, Txnrd1, Tyms, Uba5, Ube2n, Ubfd1,
Ubxn8, Uchl3, Ugdh, Ugt2b34l1, Ugt2b7, Uhrf1, Umps, Uri1, Uroc1, Usp2, Usp9x, Utp15, Vill, Vwa8, Vxn, Wasl, Wdr12, Wdr46, Wee1, Wipi1, Wsb1, Wwc3, Xiap, Xpo1, Xpo4,
Yars2, Zbtb34, Zc3h15, Zfp212, Zfp354a, Zfp367, Zfp420, Zfp618, Zng1a, Znrd2, Znrf2, Zpr1, Zwint
